# CPC006 NCIH2073 6H-ag14361-25.0

Organism: Homo sapiens
Source: Enrichr library LINCS L1000 Chem Pert
Set type: genes differentially expressed after treatment with a drug or compound
Resource: https://clue.io/

Up-regulated or higher (53):
- ZNF83 (zinc finger protein 83)
- NQO2 (N-ribosyldihydronicotinamide:quinone dehydrogenase 2)
- CCND3 (cyclin D3)
- KCNK1 (potassium two pore domain channel subfamily K member 1)
- ARIH1 (ariadne RBR E3 ubiquitin protein ligase 1)
- ZSCAN16 (zinc finger and SCAN domain containing 16)
- ICMT (isoprenylcysteine carboxyl methyltransferase)
- CYP2A7 (cytochrome P450 family 2 subfamily A member 7)
- AP1S1 (adaptor related protein complex 1 subunit sigma 1)
- ASS1 (argininosuccinate synthase 1)
- ZZEF1 (zinc finger ZZ-type and EF-hand domain containing 1)
- ADRB3 (adrenoceptor beta 3)
- LOXL1 (lysyl oxidase like 1)
- PRX (periaxin)
- ATP2A3 (ATPase sarcoplasmic/endoplasmic reticulum Ca2+ transporting 3)
- CEACAM5 (CEA cell adhesion molecule 5)
- CCDC177 (coiled-coil domain containing 177)
- NPAT (nuclear protein, coactivator of histone transcription)
- CDYL (chromodomain Y like)
- BMP8A (bone morphogenetic protein 8a)
- ATP2B3 (ATPase plasma membrane Ca2+ transporting 3)
- BNIP3L (BCL2 interacting protein 3 like)
- NOS2 (nitric oxide synthase 2)
- RPL31 (ribosomal protein L31)
- NRP1 (neuropilin 1)
- JUN (Jun proto-oncogene, AP-1 transcription factor subunit)
- ACKR4 (atypical chemokine receptor 4)
- GNAT1 (G protein subunit alpha transducin 1)
- ARHGAP35 (Rho GTPase activating protein 35)
- TNFAIP8 (TNF alpha induced protein 8)
- ZNF91 (zinc finger protein 91)
- APOE (apolipoprotein E)
- ATP1B1 (ATPase Na+/K+ transporting subunit beta 1)
- KIF18B (kinesin family member 18B)
- LSM14A (LSM14A mRNA processing body assembly factor)
- ATP5F1D (ATP synthase F1 subunit delta)
- PLSCR2 (phospholipid scramblase 2)
- ASPH (aspartate beta-hydroxylase)
- FPGS (folylpolyglutamate synthase)
- MIR9-1HG (MIR9-1 host gene)
- USP22 (ubiquitin specific peptidase 22)
- IFNGR1 (interferon gamma receptor 1)
- HNRNPA3 (heterogeneous nuclear ribonucleoprotein A3)
- BAZ2A (bromodomain adjacent to zinc finger domain 2A)
- ENDOU (endonuclease, poly(U) specific)
- ASAP3 (ArfGAP with SH3 domain, ankyrin repeat and PH domain 3)
- ZNF821 (zinc finger protein 821)
- ZNF862 (zinc finger protein 862)
- ZYX (zyxin)
- TANC2 (tetratricopeptide repeat, ankyrin repeat and coiled-coil containing 2)
- AKAP9 (A-kinase anchoring protein 9)
- DDB2 (damage specific DNA binding protein 2)
- CCN2 (cellular communication network factor 2)

Down-regulated or lower (60):
- DOCK9 (dedicator of cytokinesis 9)
- DMAC2 (distal membrane arm assembly component 2)
- ADM (adrenomedullin)
- APLP1 (amyloid beta precursor like protein 1)
- GIT2 (GIT ArfGAP 2)
- AURKA (aurora kinase A)
- GLP2R (glucagon like peptide 2 receptor)
- EML3 (EMAP like 3)
- HNRNPH2 (heterogeneous nuclear ribonucleoprotein H2)
- CCDC40 (coiled-coil domain 40 molecular ruler complex subunit)
- UTP25 (UTP25 small subunit processome component)
- IFI44L (interferon induced protein 44 like)
- APLNR (apelin receptor)
- SEC61A2 (SEC61 translocon subunit alpha 2)
- CGREF1 (cell growth regulator with EF-hand domain 1)
- ADRA1A (adrenoceptor alpha 1A)
- APC2 (APC regulator of Wnt signaling pathway 2)
- IGFBP1 (insulin like growth factor binding protein 1)
- TMEM109 (transmembrane protein 109)
- DCPS (decapping enzyme, scavenger)
- ABCG1 (ATP binding cassette subfamily G member 1)
- NPY (neuropeptide Y)
- AKAP13 (A-kinase anchoring protein 13)
- MELK (maternal embryonic leucine zipper kinase)
- DNM3 (dynamin 3)
- CYP2A6 (cytochrome P450 family 2 subfamily A member 6)
- IGHM (immunoglobulin heavy constant mu)
- CENPC (centromere protein C)
- PTPRF (protein tyrosine phosphatase receptor type F)
- AP1M2 (adaptor related protein complex 1 subunit mu 2)
- FOXG1 (forkhead box G1)
- BSPRY (B-box and SPRY domain containing)
- GPD2 (glycerol-3-phosphate dehydrogenase 2)
- PGRMC1 (progesterone receptor membrane component 1)
- CDC42 (cell division cycle 42)
- FHL1 (four and a half LIM domains 1)
- TAPBPL (TAP binding protein like)
- RALB (RAS like proto-oncogene B)
- CCDC33 (coiled-coil domain containing 33)
- HFE (homeostatic iron regulator)
- ATP5MG (ATP synthase membrane subunit g)
- DCP1A (decapping mRNA 1A)
- CDC16 (cell division cycle 16)
- BBS4 (Bardet-Biedl syndrome 4)
- ALDH9A1 (aldehyde dehydrogenase 9 family member A1)
- GALE (UDP-galactose-4-epimerase)
- AMPD2 (adenosine monophosphate deaminase 2)
- IFNA2 (interferon alpha 2)
- STMN1 (stathmin 1)
- KIF2C (kinesin family member 2C)
- LHX1 (LIM homeobox 1)
- ALMS1 (ALMS1 centrosome and basal body associated protein)
- AOX1 (aldehyde oxidase 1)
- ID2 (inhibitor of DNA binding 2)
- AP3S2 (adaptor related protein complex 3 subunit sigma 2)
- IL16 (interleukin 16)
- DENR (density regulated re-initiation and release factor)
- BECN1 (beclin 1)
- GABRG2 (gamma-aminobutyric acid type A receptor subunit gamma2)
- PYROXD1 (pyridine nucleotide-disulphide oxidoreductase domain 1)
